Organism: Homo sapiens
Source: Enrichr library Sciplex Drug Perturbation Signatures 2025
Set type: genes differentially expressed after treatment with a drug or compound
Resource: https://jaspar.elixir.no/

Up-regulated or higher (500):
IFFO2, AKR1C2, SLC7A1, KLHL24, TXN2, KHDC4, CHKA, ATP6V0A1, LAMP2, OGA, ADGRV1, GFPT1, TBK1, TRAPPC9, XPNPEP3, EFL1, YARS1, SVEP1, GSR, HPGD, PKP4, SLC30A9, EFNA5, SERINC5, CPEB4,
BCL6, MLLT3, DNAAF9, CYB5D2, TPM4, GMCL1, TRA2A, AMBRA1, YWHAG, P4HB, SLC1A5, NUFIP2, KRIT1, NUMB, SCD, SEC63, SIRT1, MYL12B, MIA3, SIMC1, PIP5K1A, GDF15, HERC4, NBR1, EVL,
PROSER2, TPT1, KLHL18, NIPBL, RPS27, RPAIN, SMIM14, ZNF518A, TENT2, ARF4, APLP2, IRS2, LGALS3, MNAT1, FBXO34, XRN1, FGB, ALG8, RPL37A, DSTN, ZCCHC14, LUC7L, PRKCSH, DYM, OAT,
VSIG10, RPS6KB1, STOM, TBC1D8, MBNL1, ITFG2, PIBF1, SPTAN1, PEAK1, CCDC92, MARCHF7, CFH, EXOC6, DMXL2, NQO1, MEF2D, UBAP2, SETBP1, DYNC2I1, SETX, CEP170, FNBP4, IGFBP4, OSMR, TNFRSF10B,
MAP3K14, GLIS3, UBR3, DENND4C, SPPL2A, RPS6KA3, ST7L, SDCCAG8, FYCO1, DYNC1LI2, DAPK1, VPS13B, TTC21B, PHKB, POF1B, FTH1, GREB1, TTC19, ALDH1A1, SNAP25, AFF4, GART, DENND1A, RGS17, TMCC1,
SNRNP70, GPRIN3, HDAC8, EXT1, USP47, BLTP1, DUSP5, SUPT16H, PRAG1, KIDINS220, RYBP, ANKRD11, FCHSD2, SPIDR, RSPRY1, RABGAP1, RTN4, ST3GAL2, NRP2, POGZ, NR4A3, PPP1R21, ASPH, TMEM245, MAPRE2,
R3HDM1, ACACA, EGR1, BMPR1A, PCSK7, ST3GAL3, FTL, ENTPD5, TMEM87B, RPLP1, PRKRIP1, PSME4, COA1, CBFA2T2, CCNY, ZNF217, LTAP1, ATF7IP, DCAKD, GCNT3, PRPF3, CADM2, ELL2, SKP1, DDIT3,
NFIA, FAM13A, CHURC1, SNTB2, CDC42BPA, FGG, SGPP1, IARS1, APBB2, FER, XPO5, LMCD1, LTBR, PIKFYVE, FGA, LARP1B, ACYP2, RBM6, PLOD2, FOXK1, TRPM7, CYSTM1, HERC2, ATOSA, GABARAPL1,
RBM20, TYW1B, PPCDC, C5, ZER1, ACSL3, ESYT2, GNPTAB, MTR, EPC1, PPM1D, PIP4K2B, BICRAL, FN1, NT5C3A, METTL14, STX16, RBM39, NOL3, SEC24B, SLC25A3, NCOA7, ZNF609, LLGL2, CASK,
GOLM1, HNRNPC, VMP1, TXNRD1, ELOF1, ESCO1, IGF1R, SYAP1, RNF121, SOX6, UBE2K, DRC8, TGOLN2, ERRFI1, MPRIP, CDC42SE2, CD99L2, SLC7A5, PALS2, LCOR, USP3, NFAT5, XPR1, FBXL20, WDR70,
RPS16, UTY, ANKRD13C, ZSWIM6, NEDD4, N4BP2L2, FAM168B, BTAF1, LDLRAD4, UTRN, RAP1B, KIAA0319L, LITAF, ARHGAP9, ARHGEF12, PTK2, JOSD1, SESN3, STAT3, SRGAP1, CFDP1, WWC3, ZDHHC20, B4GALT1, MAP1LC3B,
SLC38A1, RICTOR, STK24, PTGES3, WSB1, PGRMC2, PM20D1, SYNGAP1, AGO3, TAF15, HECTD1, RRP12, PBRM1, TRIO, RHOT1, ZNF638, NR5A2, TTLL10, TANC2, GATAD2B, EHBP1, SWAP70, PABPC1, CHML, ITSN2,
ALPK2, LGR4, SOS2, KATNIP, EZR, KCNT2, FOSL1, PTGR1, ERC1, USP33, KIF1B, VASP, SRSF4, PHC3, PSEN1, USP36, YWHAZ, CEP89, EPHX1, ARIH1, SAFB, CCNYL1, NRDC, RERE, GRAMD1A,
GPRC5A, METTL8, SPPL3, DTNB, CTNND1, NAMPT, PRNP, TIPARP, TSKU, PHF20, THSD7A, MICU1, CEMIP2, SOX4, SLC39A6, ATP1B1, NOLC1, APTX, RALGAPA2, P4HA3, ARGLU1, RNF19A, BMPR1B, ENAH, BICDL1,
FOSB, GNPDA1, R3HDM2, FAM149B1, TBC1D16, ARFGEF1, BNIP3L, UGDH, KIAA0319, PCBP2, MBTD1, AKT3, CHFR, RIOK3, CCDC57, TRA2B, NBEA, RPLP0, EXOC6B, DIAPH2, AKR1C1, CCNL1, WDR72, MLEC, VCL,
HIF1A, HABP4, WWP1, MLPH, DENND4A, ABCC3, HERPUD1, CCT4, TFPI, ZMYND11, LPIN2, MAP2K4, NDEL1, GPATCH8, NECTIN3, ALCAM, ACIN1, COL4A4, MORF4L2, CDK19, PPP6R3, CDC14A, ATXN7L1, KPNA4, RABEP1,
NR1D2, CP, RAB1A, SLC2A13, SQSTM1, BMPR2, SLC22A23, TBCK, FBXW7, MYO9A, ETF1, IQCN, PLCB1, RPL13A, MMP24OS, PHTF2, FAM177A1, SREK1, CHCHD3, ZC3H8, SCN9A, ITGAV, PCDH9, RPS8, HOOK3,
IPO7, ZC2HC1A, PI4KA, KMT2E, FNBP1, SLC20A1, ZNF33B, HGSNAT, CEP95, YAP1, SERPINB1, KLHL7, VPS13C, FBXO11, PDE7A, THRB, CA12, P4HA1, CMC1, MICU2, SRPK2, HSPA9, PTPN21, PPFIA1, LTBP1,
FAM120A, MYH9, HOMER2, UGP2, RAD21, BAZ1A, NT5C2, MEIS2, RNF115, ZXDC, TGM2, SLC38A2, ATG5, LRPPRC, ALDH3A2, ACAD10, GCLC, SLC35D2, ACSS2, MMS22L, ABHD18, MAPK8, FBXL17, ABHD3, CYP24A1,
NPLOC4, ALKBH5, GLS2, ANKS1B, PTPRK, FOXP1, MUC13, UBE2H, HP1BP3, BCAS3, SNX4, TBC1D9, RAB7A, NRP1, SEL1L3, APP, SLC7A11, EIF2S3, HSPA5, AVPI1, H2AC6, TANK, RAPH1, TNFSF15, MDM2

Down-regulated or lower (500):
AAK1, ABCC1, ABCC2, ABL2, ABR, ABTB3, ACER3, ACTG1, ACTN1, ACTN4, AFF1, AFG2A, AGAP1, AHNAK2, AKAP13, AKR1B10, AKR1C3, AKT2, ALDH3A1, ANAPC5, ANKAR, ANKRD17, ANKRD44, ANKRD52, ANO5,
ANXA11, AOPEP, AP2B1, APRT, ARHGAP12, ARHGAP26, ARL15, ARL4C, ASAP1, ASPM, ATAD2, ATE1, ATP2A2, ATP2B1, AXL, B4GALT4, BAIAP2L1, BAZ2B, BCL11B, BLMH, BRD3, BSG, C1QBP, CACNA1D, CACNA2D1,
CAMK2D, CAPNS1, CASTOR2, CATSPERB, CAVIN1, CBFB, CCAR1, CCDC66, CCDC91, CCND1, CCND3, CCNI, CD109, CD151, CD44, CD63, CDC42EP4, CEACAM6, CEMIP, CENPF, CHD9, CKAP4, CKAP5, CLASP1, CLASP2,
CLDN2, CLIP1, CLU, CMIP, CNKSR2, CNTN1, CNTNAP3B, COL4A5, COPA, CORO1B, CORO2A, CPLX2, CPNE4, CREBBP, CRIM1, CSE1L, CSGALNACT1, CTPS2, CUEDC1, CUL3, CUX1, CYB5B, CYP2S1, DCAF6, DCBLD2,
DCTN1, DCTN2, DENND5B, DGKG, DGKH, DHDDS, DHX57, DIAPH3, DIS3L2, DNAJC11, DOCK10, DOCK4, DOCK5, DSCAML1, DTNBP1, DUSP16, DYNLL1, ECE1, ECT2, EEF1B2, EFTUD2, EGFR, EGLN1, EIF3B, EIF3I,
EIF4B, EIF4G1, EIF5AL1, EIF5B, ELMO1, EML4, EMP2, ENO1, EPB41L1, EPN2, ERC2, ERCC6L2, EVA1C, EXD3, FAF1, FAM107B, FAM20B, FANCD2, FANCI, FAT1, FBL, FBXO17, FGFR1, FHIT, FKBP3,
FLNA, FMN1, FMNL2, FNDC3B, FOCAD, FRMD3, FRMD5, FSTL4, GAB2, GABRB3, GALNT14, GALNT2, GAPDH, GLI2, GMDS, GNAQ, GOLGA4, GOT2, GPBP1L1, GPC1, GPC6, GPCPD1, GPS2, GPX2, GRK5,
GSE1, GTF2F2, GTF2I, HDGF, HDLBP, HIP1, HIPK2, HIPK3, HNRNPAB, HNRNPR, HNRNPUL1, HSP90AA1, HSP90AB1, HSP90B1, HSPA8, IDE, IGFBP3, IGSF11, IMMP2L, INO80, INPP4B, IQGAP2, ITGA3, ITGA6, ITGB5,
JMJD1C, KANSL1, KDELR1, KDM3B, KIAA0232, KIF18B, KIF3B, KRT18, KRT7, KRT8, KRT81, KTN1, L3HYPDH, LAMB1, LARP1, LARS2, LATS1, LDHA, LHFPL2, LIMCH1, LIMS1, LIN52, LINGO2, LMBR1, LMNA,
LOC112694756, LPGAT1, LPP, LRMDA, LRRK2, MACROD2, MAML3, MAP3K21, MAP4, MAP7, MBD5, MCM4, MCU, MED13L, METTL16, MGST1, MIGA1, MISP, MKI67, MKLN1, MMS19, MORC4, MPG, MPZL1, MRPL19,
MRTFA, MTCL1, MTDH, MTRFR, MTUS1, MUC5AC, MUC5B, MYADM, MYO10, MYO15B, MYO18A, MYO1D, MYO1E, MYO9B, MYOF, MZT2A, NAA50, NBAS, NCOA1, NCOA3, NCOR1, NCOR2, NEB, NFATC2IP, NFIB,
NHSL1, NMT1, NOL10, NPAS2, NRCAM, NRG1, NRIP1, NSA2, NSMAF, NSMCE2, NUBPL, NUCKS1, NUP210, OPHN1, OSBP, PACSIN2, PAK4, PALLD, PAPPA, PARD3B, PARK7, PATJ, PBX1, PBX3, PCM1,
PDE10A, PDE1C, PDE4D, PDE7B, PDE8A, PDIA6, PDLIM5, PDS5A, PDSS2, PFN1, PHACTR2, PIAS1, PIR, PKM, PLA2G4A, PLCB4, PLCH1, PLD5, PLEC, PLEKHA5, PLEKHH2, PLP2, PMEPA1, POC5, POLR2L,
POTEF, PPARA, PPM1G, PPP1R9A, PPP3CA, PRICKLE2, PRKAR2A, PRKCA, PRKDC, PRR11, PRR12, PRRC2C, PSD3, PSMA5, PTBP1, PTBP3, PTPN12, PTPN4, PTPRJ, PTPRM, PUM3, QRICH1, QSER1, RAB10, RAD51B,
RAP1GAP, RBFOX3, RBL1, RBM47, RC3H2, RHOBTB1, RNASE12, RNASE3, RNF103-CHMP3, RNF213, RORA, RPL15, RPL23A, RPL27A, RPL32, RPL35, RPL7, RPLP2, RPS11, RPS14, RPS3, RPS6KC1, S100A10, S100A11, S100A6,
SAE1, SCAI, SCFD2, SCLT1, SDC1, SEC11A, SEC23A, SEPTIN9, SET, SETD2, SEZ6L2, SFT2D2, SGCD, SH3D19, SHANK2, SHLD1, SHTN1, SIPA1L1, SIPA1L3, SLC12A2, SLC20A2, SLC22A3, SLC25A12, SLC25A16, SLC25A43,
SLC39A11, SLC3A2, SLC41A2, SLC45A4, SLCO3A1, SMAD2, SMAD3, SMC3, SMIM44, SMURF2, SND1, SNRPD2, SPATS2, SRBD1, SREBF2, ST3GAL5, ST6GAL2, STIL, STRN, STX1A, SYBU, SYNE2, SYT1, TACC2, TAF1B,
TANC1, TBC1D22A, TBL1X, TBL1XR1, TCF12, TCF20, TCP11L1, TENT4B, TESC, TET3, TFAP2A, THOC2, THSD4, TIMP1, TJP1, TKT, TM4SF20, TM4SF4, TMEM117, TMEM120B, TMEM50B, TMPO, TMSB10, TMTC2, TNPO1,
TNS3, TOP2A, TP53, TP63, TPI1, TPX2, TRAF3, TRIB3, TRIM28, TRIM44, TRPC4AP, TSR1, TTL, TUBA1B, TUBB, TUBB4B, TUBD1, U2SURP, UBA2, UBE2G1, UBE2I, UBL4A, UBTF, URI1, USP15,
USP7, USP9X, VPS13D, VPS35L, VPS72, VWA8, WDR43, WDR62, WDR73, WWTR1, XPO1, XXYLT1, YWHAE, YWHAQ, ZBTB38, ZC3H12C, ZC3HC1, ZFAND3, ZFHX3, ZMYM4, ZNF281, ZNF644, ZNF652, ZNF704, ZNRF3

Gene set: A549 JQ1 100NM 72H
